Gene list: PROM1
Species: Homo sapiens
Database: Harmonizome dataset LINCS L1000 CMAP CRISPR Knockout Consensus Signatures
Description: prominin 1. This gene encodes a pentaspan transmembrane glycoprotein. The protein localizes to membrane protrusions and is often expressed on adult stem cells, where it is thought to function in maintaining stem cell properties by suppressing differentiation. Mutations in this gene have been shown to result in retinitis pigmentosa and Stargardt disease. Expression of this gene is also associated with several types of cancer. This gene is expressed from at least five alternative promoters that are expressed in a tissue-dependent manner. Multiple transcript variants encoding different isoforms have been found for this gene. [provided by RefSeq, Mar 2009] (NCBI Entrez Gene Database, 8842)
Link: https://ncbi.nlm.nih.gov/gene/8842
Set type: gene perturbation
Association: gene-gene associations by differential expression of gene A following perturbation of gene B
Measurement: gene expression by L1000 assay

Increased expression (250):
HS2ST1, TGFBR2, ID1, INSIG1, POLE2, DCK, RPA3, RPS4Y1, TSPAN13, MAD2L1, METRN, NTS, SELENOP, SELENOF, TSPAN4, CASP2, LYZ, GGH, DLGAP5, TMEM14B, SRP9, CXCL9, CXADR, NRGN, TMEM126B,
CCNA2, PRDX2, MMD, MDFIC, ITM2A, PPA2, ACSL5, GUSBP3, HPGD, DCPH1, OIP5, NMU, SPC25, E2F8, CPVL, CDKN3, TMSB15A, KIF20A, LSM5, DCXR, RCN2, SEC23A, CDC7, F2R, SLC27A2,
FBXO5, TMX1, SPTSSA, PPARG, COMMD10, CDCA4, POLR2L, NRN1, DNAJA3, COQ2, NPM3, ASPH, ITGAE, BIRC5, CLEC2B, ATF1, PXMP2, CNR1, KRCC1, COMMD8, HADHA, NUP37, IFRD2, NUSAP1, STMN1,
LYVE1, CDK1, LMO3, EREG, ASF1A, SNRPG, TFDP1, ITGB3BP, NUDT21, AURKB, CPB1, DMAC2L, BEX1, TSPAN6, CST3, MOCS2, IGFBP2, FABP5, NDUFB6, PLA2G2A, F2RL1, CRIP2, GEMIN2, METTL5, LSM3,
RPS5, CA2, CAVIN2, TFPI, FST, PRIM1, C7, PDP1, FAM162A, SCD, NIPSNAP2, CAPZA2, RHOA, CNN3, COL8A1, KYAT3, ELOVL6, DHFR, LSM2, ARHGAP29, SRSF1, PLPBP, PSRC1, ARMC1, GINS1,
PAX6, ADGRF5, HELLS, SSX2IP, MRPL13, GET1, GSTM3, YEATS4, NETO2, HNRNPA3, TMEM50B, CPE, PCP4, MOB4, YIPF5, THAP12, RNASEH2A, DUT, NR2F1, IARS2, AGPAT5, ACADM, ALG5, PLN, MRPL42,
RARRES2, MAT2B, CD2, LEPR, PTGER3, FCER1A, EXOC5, RSL24D1, NELL1, LSM6, PPID, CRYZ, RBM3, PRELID3B, GPM6A, EEF1E1, CD69, HMGB3, BCHE, SLC37A4, PHACTR2, TPRKB, FABP1, EFEMP1, KIF11,
RCHY1, CDC42, APOA1, ATG5, DCBLD2, VPS26C, ID3, GBP1, ALDH1A3, MBIP, SIRT3, CYTL1, GPSM2, GTF2H5, PCLAF, DHCR7, DEK, VAMP5, DDHD2, COXFA4, KIF15, TIA1, GNAO1, UBE2N, TMEM14A,
MED28, DSCC1, ZNHIT3, RACGAP1, CASP8, TMBIM4, AMD1, DHRS3, MRPS18B, PMS1, NFU1, HMGB1, CBX3, CLEC10A, CALD1, FAM216A, GTF2A2, CYP26A1, IMPA2, TMEM106C, CAMK2N1, NECTIN3, CD36, DPY19L2P2, COPS4,
SKAP2, SLBP, TIMP3, EIF1AY, CCNB1IP1, CD200, NEIL3, PDE2A, ASPM, THOC7, ADK, PTGIS, ADORA2B, RPRD1A, PUM2, PEX2, MECOM, KLHL23, MSMO1, NUDT6, CCNB2, PPP2R5C, RSBN1, CCND2, ENY2

Decreased expression (249):
LCN2, HSPA1A, BHLHE41, ATF3, HMOX1, PDZK1IP1, GPRC5A, FIS1, ASS1, CXCL8, XIC, CDKN1A, HSPA2, IFI27, KRT14, TRIM29, SIK1, CX3CR1, KLK11, MX1, AMDHD2, DLK1, GABRP, HMGCS1, MMP7,
SCPEP1, DEFB1, RELB, PROM1, MVP, DNAJB2, PI3, RRAGD, BTG2, ISG20, HLA-DQA1, CXCL5, POU2AF1, SCGB2A2, SLPI, TXLNA, KLK10, KRT17, ZC3H12A, IER5, CRYAB, CYP1B1, PDGFRL, UCHL1, COL16A1,
XPO7, JUNB, OXTR, GABARAPL1, TNFRSF10B, KRT23, PLEKHA5, DNAJC2, C3, S100A9, YBX3, ISG15, CCL20, PNMA8A, PRAME, LAT2, CEBPB, KLF2, STC2, DUSP5, KRT16, IGF2R, IKBKE, MINK1, NARS1,
CAPN3, GLA, IFIT1, TNFAIP3, KLK6, LYPD3, SYNM, TGFA, DEPP1, RUNX3, OPTN, LAMC2, TTC39A, RRP12, TIPARP, BAMBI, TUFT1, EGR1, MICAL1, GRN, IRS2, PLAUR, UCP2, CYB5R1, EYA2,
MFSD12, CLTB, TCN1, CTSD, NRIP3, DNAJB1, S100A7, GOLGA8H, NEAT1, CXCL1, PLXND1, LMNA, KIAA0930, TACC2, PARP12, ZFP36, CCND3, IL6, GBA1LP, COPS7A, SQSTM1, INPP4B, PIM1, WDR7, DDX3X,
NEU1, MT1X, KLF4, TSPO, MAOB, LGALS3BP, KRT15, SLC2A1, KCNJ16, COL7A1, IRF9, COL9A2, IGF1R, MUC5B, LGALS9, VLDLR, SLC7A5, PLXNA1, ELF5, MAGEA3, AMIGO2, SMURF1, CLDN8, CFB, DIPK1A,
GAREM1, KRT7, TSLIG3A, SPON2, TNS1, HSPA6, ARPC1B, GPR137B, RND3, ENAH, NIBAN1, CTSK, ACP5, PPP1R15A, ASAP2, HTRA1, SPINT1, PFN2, S100A8, MX2, IL1RN, SSPN, TSPYL5, BCL3, CSRP2,
ITGAM, PLK2, PHLDA3, PABPC4, SCGB1D2, TNIP1, RIPK2, FTH1, MME, MIA, QPCT, EHD3, AHNAK2, IRF7, PKD1P1, ZNF331, FOSL2, MUC16, MTUS1, COPG1, ABHD4, MSMB, MAGEA1, CYB5R2, PLAAT3,
TRIP6, MLLT11, CXCL2, PLOD3, STX4, AQP3, CSRP1, LAMB3, WDR45, FBLN2, PPIF, MLPH, MAP4K4, GREB1, INSR, MBL2, KLHL21, NECAP1, SOX10, NPIPA1, IFIT2, RGS5, VNN1, HDLBP, GSTP1,
ARHGEF18, GADD45A, TPM2, MAP1LC3B, RRAD, AHNAK, ECPAS, FNDC3B, HSPH1, OGA, KRT6A, LAMP1, FAM50A, SLC6A14, SERPINB4, PKP1, RABEP2, MAGEA4, COBL, DUSP7, INA, SASH1, SGK1, TRIB1
